GRIN3A knockdown 96h PC3
Homo sapiens, Enrichr library L1000 Kinase and GPCR Perturbations

Set type: genes differentially expressed after knockdown, knockout, mutation or overexpression of the named gene
Resource: https://clue.io/

Up-regulated or higher (300):
PLCB2, IKBKG, UBTD1, ALAS1, DLX6, USP6, CBL, IKZF2, HOXC13, SH2D3C, PDCD1, RAB35, DNASE2B, ERCC3, ADCK2, LRBA, SLC6A12, CCDC33, CANT1, CIITA, NCAPH2, GRM3, CHRM5, SLC12A4, ATP12A,
SERGEF, DISC1, RDH8, RIMS1, PLXND1, FOXP3, ZBBX, SRI, HOXD9, LMTK2, GP9, SLC10A2, NLGN4Y, CSTPP1, ABCA7, CDX1, F2RL3, KCNG2, ZNF225, MAT1A, PDGFA, MYEF2, THAP9, EIF3E, CCDC102B,
DEFB126, GPR37, KRT38, DRICH1, DIRAS3, CCDC92, ARSD, AGBL2, KMO, ZFHX2, DLG1, ITGB3, DCAF16, MEFV, TULP4, MUC8, RNF44, CCNB1IP1, NUP205, SOCS3, CDKN2A, B2M, SNCA, GRAP2, GREB1L,
ARNT, RPAIN, LMAN1, DDR1-DT, LRRC37BP1, SERPINA3, AIRE, PLA2G6, KCNH4, CAPN11, CTNNB1, NEDD4L, CLDN16, VAMP8, ADRA1A, VAX2, EYA4, CNTN2, LOC100128640, ZNF750, QTGAL, RO60, LYRM2, LINC01587, TEKT2,
GPR45, MINDY2, MRPS18B, MECP2, UCKL1, PTPRT, GDF9, OR7C1, BTRC, GNB5, FAM182B, VEZF1, LOC100288594, SND1, GPR162, CCT8L2, TPT1, CREBL2, SART3, SYNGR3, LINC03124, RAMP2, PAIP2B, KCNK5, ACE2,
SIRT3, MAST4, TAS2R13, SFI1, TOP6BL, RUNX2, ART3, MORN1, NTSR1, KCNJ13, NEURL1, TRPM3, PNPO, RBM42, CHRNB2, ADCYAP1R1, SLC30A9, TTTY15, AKAP6, ADD1, KREMEN2, ABCB9, ZNF324B, FOXJ2, RASAL2,
DENND5A, GCK, OAZ3, ERICH1, MAPK3, TCF4, YJU2, SORBS2, ADRB3, FRAT1, TAS2R14, TUBGCP4, KRTAP1-3, LPAR4, LOC647070, ANKRD36, LMAN2L, MXD4, NECTIN1, ENTREP2, CAPNS1, NUP88, FAM53B, AGK, MGA,
CDK19, PARP3, CDK18, KCMF1, NIPSNAP3B, HR, AP2A2, SEC14L3, ST8SIA5, TG, APBB1IP, SDK2, BEGAIN, ZNF280B, FOXO3, FAM149A, KMT2D, KRT34, KLHL24, KRT19P2, HSBP1, MET, ERN2, DAZAP1, HPF1,
ZCCHC14, OR7A17, LOC157562, CORO2B, CDK6, DSN1, LGALS13, SOX4, UNC5B, ATF7, ZBED4, IGHA1, LIPA, PPID, MOS, NEUROD6, TNFRSF11B, MED31, AGO3, IFT122, NXF2, XYLT2, PDE6A, SETD2, FOLH1,
NPHP4, POLR2A, SHBG, PEX26, SDHC, XPNPEP3, SLC28A1, MLLT10, LENEP, GTF2A1, BORCS8, SH3BP2, SBNO2, DNAH6, SMIM14, CCIN, GSTCD, MAP1LC3B, SLC25A42, BCL3, BRINP2, RGR, B9D2, APOC2, KLHL9,
MLLT1, CDKN1B, RNF126, NSMF, TXNIP, SPATA1, PNRC1, RCVRN, DNAAF8, RNF2, NSUN5, AMBP, GMEB1, SUN1, BZW2, SERPINA10, PIK3IP1, BAG5, SCAND2P, ELK1, PNMA3, FAM20B, RARB, PES1, MAPK9,
AAK1, DAPK2, LSM7, KLF17P1, RALGDS, WDFY3, RHO, HES1, UBAP1, HOXD1, CYP2A6, GRB10, PRR14L, KCNQ4, MED28, EEF1AKMT2, CHKA, POM121L9P, CFAP74, INPP5K, CACNA1B, RGS12, SYT13, SLC20A2, PTPRA

Down-regulated or lower (300):
ABCC9, ABI2, ACAN, ACAT2, ACOT11, ACOXL, ACTR1B, ACTR2, ADAM3A, ADCY6, ADGRV1, AGTR1, ANKRD53, APC, ARHGEF17, ARHGEF4, ARMCX4, ARRB1, ATP4B, B3GAT1, B4GALT6, BAIAP2L2, BIRC5, BLOC1S1, BPESC1,
BRS3, BSCL2, BTBD7, BTN2A2, C13ORF41, C1orf21, C2CD5, C7, CACNG5, CAMK4, CASKIN2, CATR1, CCT2, CD53, CDC45, CDH20, CDY1, CERNA1, CFAP68, CHMP6, CLCNKB, CLDN14, CLSPN, CNNM4, COL15A1,
COL5A1, COL8A1, CRYBG2, CTDSP1, CTSF, CYB561D2, CYLC1, CYP46A1, CYP4F8, DACT1, DDX19A, DDX24, DELE1, DHX35, DHX57, DNAJC2, DSCC1, DUS2, DYNC2LI1, ECD, EIF5B, ELAC2, ELOA2, EML4, ENTPD5,
EOGT, EPB41L1, EPM2A, ESRRG, FAM13C, FAM168B, FGF21, FIRRM, FKBP1B, FLT4, FOXI1, FSHR, GAD2, GART, GINS2, GIP, GIPR, GLRA3, GNGT1, GNRHR, GP2, GP5, GPATCH1, GPN2, GRIN2D,
GRPR, GTSE1, H1-4, H2AX, H3C1, HCRTR1, HGFAC, HLA-DPA1, HLA-DPB1, HOXD12, HROB, HSPA8, ICAM2, ICOS, IFT54, IGHG1, IL1RAPL1, IL4, IL9R, IRGQ, ITGAE, ITGB5, ITPK1, ITSN1, ITSN2,
KCNE2, KHNYN, KIF1C, KIF2C, KIR2DL1, KIR2DS1, KIR2DS2, KIR3DL1, KRT20, KRT24, KRT83, KXD1, LAMB4, LARP7, LOC100093698, LOC100134713, LOC100287483, LOC1720, LOC254896, LOC399904, LOC51145, LOC57399, LOC729799, MAU2, MBOAT7,
MCM3, MIR622, MLH1, MLNR, MORC1, MRM2, MROH9, MRPS11, MRTO4, MSH2, MTERF4, MYG1, MYH6, MYO19, MYO1A, NARS1, NCR1, NOVA1, NOX3, NPBWR2, NR2E3, NR2F6, NRDE2, NUCB2, NUP107,
NUP155, OCEL1, OPRD1, OPRM1, OR10H2, OR11A1, OR12D2, OR2W1, OTOF, P2RX3, PAH, PAPSS2, PAQR5, PARP11, PAXBP1, PAXIP1, PCSK7, PDE4D, PDZD7, PGCKA1, PHLPP2, PHTF1, PITPNM3, PLA2G1B, PLAA,
PLLP, PMPCB, POLR3C, POU3F3, POU5F1B, PPCDC, PPY2P, PRDM11, PRDM16, PREPL, PRKCA, PRPF38B, PSMC5, PSMD7, PTPN1, PTPN14, PTPN21, PYY, RAB11FIP3, RAD50, RAD51B, RECQL5, RFX3, RGS5, RIPPLY3,
RPL7A, RPRD2, RPS2, RPS3, RPS6, RRP15, RS1, RTP4, RUSC1, SAMD9, SAP130, SCLY, SCN5A, SCN7A, SCNN1D, SERPINA6, SETD4, SETD6, SFRP1, SIRT4, SKIL, SLC17A5, SLC2A4, SLC4A10, SLC5A4,
SLC66A1, SMC1A, SMIM2, SPICE1, SPR, STXBP6, SUMO2, SUPT7L, SYCE1L, TCEAL1, TDRKH, TECPR2, TEX13A, TEX41, THEM6, THY1, TIMELESS, TMEM208, TMX2, TONSL, TPST2, TRAIP, TRIM15, TRIM27, TRIP11,
TRMT44, TRPC5, TSR3, TTC22, TXNDC9, UGDH, UPK1A, UTP14A, VTN, WDR59, WNT6, XBP1, ZFYVE16, ZG16, ZMYM6, ZNF155, ZNF157, ZNF174, ZNF202, ZNF234, ZNF337, ZNF350, ZNF507, ZNF516, ZSCAN12
